# BRD-K60067222_-666_MCF7_24.0_h_10.0_um

Organism: Homo sapiens
Source: Harmonizome dataset LINCS L1000 CMAP Signatures of Differentially Expressed Genes for Small Molecules
Set type: small molecule perturbation
Association: gene-small molecule associations by differential expression of gene following small molecule perturbation
Measurement: gene expression by L1000 assay

Increased expression (93):
- 1060P11.3
- ADGRE5 (adhesion G protein-coupled receptor E5)
- AKAP12 (A-kinase anchoring protein 12)
- ALDOC (aldolase, fructose-bisphosphate C)
- ANXA1 (annexin A1)
- APOD (apolipoprotein D)
- ARL4C (ARF like GTPase 4C)
- ASPH (aspartate beta-hydroxylase)
- B4GALT5 (beta-1,4-galactosyltransferase 5)
- CD163 (CD163 molecule)
- CD36 (CD36 molecule (CD36 blood group))
- CD55 (CD55 molecule (Cromer blood group))
- CHI3L1 (chitinase 3 like 1)
- COL1A1 (collagen type I alpha 1 chain)
- CPA3 (carboxypeptidase A3)
- CTSL (cathepsin L)
- DDIT4 (DNA damage inducible transcript 4)
- DHRS3 (dehydrogenase/reductase 3)
- DHRS7 (dehydrogenase/reductase 7)
- EGLN3 (egl-9 family hypoxia inducible factor 3)
- EPAS1 (endothelial PAS domain protein 1)
- FGFR1 (fibroblast growth factor receptor 1)
- FN1 (fibronectin 1)
- FOXO4 (forkhead box O4)
- FXYD5 (FXYD domain containing ion transport regulator 5)
- GABARAPL1 (GABA type A receptor associated protein like 1)
- GAS1 (growth arrest specific 1)
- GBP2 (guanylate binding protein 2)
- GDPD5 (glycerophosphodiester phosphodiesterase domain containing 5)
- GLRX (glutaredoxin)
- GNB5 (G protein subunit beta 5)
- HLA-B (major histocompatibility complex, class I, B)
- HLA-G (major histocompatibility complex, class I, G)
- HMOX1 (heme oxygenase 1)
- HSD17B11 (hydroxysteroid 17-beta dehydrogenase 11)
- HSPA6 (heat shock protein family A (Hsp70) member 6)
- IFI27 (interferon alpha inducible protein 27)
- IFI6 (interferon alpha inducible protein 6)
- IFITM1 (interferon induced transmembrane protein 1)
- IL32 (interleukin 32)
- ITGA5 (integrin subunit alpha 5)
- ITM2C (integral membrane protein 2C)
- KRT23 (keratin 23)
- LGALS1 (galectin 1)
- LOXL2 (lysyl oxidase like 2)
- MFAP2 (microfibril associated protein 2)
- MLLT11 (MLLT11 transcription factor 7 cofactor)
- MTMR11 (myotubularin related protein 11)
- MVP (major vault protein)
- NDRG1 (N-myc downstream regulated 1)
- NEDD9 (neural precursor cell expressed, developmentally down-regulated 9)
- NES (nestin)
- PAM (peptidylglycine alpha-amidating monooxygenase)
- PCK1 (phosphoenolpyruvate carboxykinase 1)
- PFKFB3 (6-phosphofructo-2-kinase/fructose-2,6-biphosphatase 3)
- PLA2G2A (phospholipase A2 group IIA)
- PLAU (plasminogen activator, urokinase)
- PLCB1 (phospholipase C beta 1)
- PLIN2 (perilipin 2)
- PMP22 (peripheral myelin protein 22)
- PON2 (paraoxonase 2)
- POR (cytochrome p450 oxidoreductase)
- PPBP (pro-platelet basic protein)
- PROM1 (prominin 1)
- PSMB8 (proteasome 20S subunit beta 8)
- PTN (pleiotrophin)
- PYGL (glycogen phosphorylase L)
- RNF128 (ring finger protein 128)
- S100A4 (S100 calcium binding protein A4)
- S100A8 (S100 calcium binding protein A8)
- SAT1 (spermidine/spermine N1-acetyltransferase 1)
- SCGB1D2 (secretoglobin family 1D member 2)
- SCGB2A2 (secretoglobin family 2A member 2)
- SCPEP1 (serine carboxypeptidase 1)
- SLC11A2 (solute carrier family 11 member 2)
- SLC2A3 (solute carrier family 2 member 3)
- SLC2A6 (solute carrier family 2 member 6)
- SNAI2 (snail family transcriptional repressor 2)
- SRI (sorcin)
- STC1 (stanniocalcin 1)
- SYT1 (synaptotagmin 1)
- TCF7L2 (transcription factor 7 like 2)
- TGFBI (transforming growth factor beta induced)
- TMEM45A (transmembrane protein 45A)
- TMSB15A (thymosin beta 15A)
- TRD (T cell receptor delta locus)
- TRIM2 (tripartite motif containing 2)
- TUBB2B (tubulin beta 2B class IIb)
- UBE2L6 (ubiquitin conjugating enzyme E2 L6)
- VIM (vimentin)
- VTCN1 (V-set domain containing T cell activation inhibitor 1)
- WLS (Wnt ligand secretion mediator)
- ZFP36L1 (ZFP36 like 1 zinc finger CCCH-type)

Decreased expression (35):
ADI1, ATAD2, BRCA1, CCL19, CCNA2, CCNE2, CD24, CDC6, CXCL13, DDX39A, DKK1, GINS2, GRWD1, ICAM3, IFRD2, JADE2, KLK11, LIG1, MAD2L1, MCM2, MCM5, NUP62, NUP85, NUP98, PBK,
PITX1, PPIF, PRMT1, PTX3, RFC2, SUV39H1, TRIM28, TSPYL5, UBE2S, USP1
